Gene set: D-Tubocurarine Chloride-0.0033 mg/kg in Saline-Rat-Heart-3d
Species: Rattus norvegicus
Database: Enrichr library DrugMatrix
Set type: genes differentially expressed in rat or human cells and tissues after a compound
Resource: https://ntp.niehs.nih.gov/drugmatrix/

Up-regulated or higher (335):
Ndel1 Phlda1 Cdc42 Chst10 Rnaset2 Tnfrsf12a Per1 Uqcrc2 Rgs2 Nrep Zfp36l1 Abra Swi5 Stt3b Depp1 Hspa5 Ece1 Obscn Tpd52l1 Coq3 Tuba1b Mrps5 Col4a1 Pdlim1 Akt2
Cs Luc7l2 Fhl1 Abi1 Ndufv2 Dusp8 Col14a1 Rec114 Timm8a1 Cert1 Sparc Mmp2 G0s2 Wbp1l Sdf4 Arid2 Sub1 Shmt2 Ccdc80 Dyrk2 Hdac5 Ghdc Rpl29 Kcna2 Cyp51
Dennd5a Sik1 LOC100910973 Nudt4 Sdcbp Junb Suclg1 Tagln2 Rps19 Tmcc2 Prdx1 Abhd8 Tppp3 Fabp4 Atf3 Hspb3 Aoc3 Nedd8 Alas2 Kdelr2 Adamts1 Ppp2ca Hnrnpk Ankrd10 Alox15
Ccn2 Rps20 Tmem222 Pdlim3 Lmod2 Ndufb8 Ankrd13c Pde2a Pdia3 Slc16a1 Pgam1 Serpinh1 Tln2 Chchd3 Fh Scn7a Cltc Prdx2 Acta1 Rpl23 Ifrd1 Ackr3 Dcn Tmem212 Hspe1
Ybx1 RGD1561181 P4hb Ndufa5 Tram1 Rela Ppif Banf1 Rpl39 Canx Zfp91 Retsat Tceal9 Dnaaf9 Ccdc141 Vmp1 Laptm4b Cox8b Baat Pcna Pfkm Fyttd1 Col6a1 Mgat3 Cav1
Enc1 Ckm Lum Postn Mfap5 Tmed2 Tgm2 Akr1c14 Myh9 Acly Hopx Vps51 Stip1 Cand1 Get4 Calm2 Polr2f Hmga2 Auh Cdh13 Egr1 Nnat Slc2a4 Cebpd Bpnt1
Cdk1 Lypla1 Ndufb7 Ybx3 Irf7 Rnasek Eif5b-ps1 Plp1 Rps6 Psmc2 Cox5a Cryab Mbp Slc38a2 Ccng1 Rhoc Ccni Rpl10a Adora3 Tnni3 Acta2 Fmc1 Prkar1a Csrp3 Nid2
Scmh1 Esam Rack1 Npm1 Pnrc2 Cnn3 Ppp2r1b Kank1 Rps3a Pecr Irf2bpl Pla2g5 Gfpt2 Rpl10 Anxa1 Ier2 Popdc2 Nlgn2 Xirp1 Ppfibp1 Snrpel1 Dstn Trak1 Mrpl32 Dsp
Ctnnbl1 Arl2bp Mrps30 Rheb Ndfip1 Rxrg Cfl1 Gclm LOC120101643 Mgp Tacr1 Arf4 Rmi1 Selenof Srgn Lrpprc Kmt2b Ifngr1 Lgals1 Perp Eif4a1 Lmcd1 Slc25a3 Hacd1 Csrp1
Akt1 Tmed9 Actn2 Tob2 Lhfpl6 Tarbp2 Hadhb Ldhal1 Acsl3 Glod5 Arl6 Pcolce Ssr2 Itgb1bp2 Nexn Spop Armcx3 Myadm Cidea Spats2l Fos Lamtor2 Nedd4 Col5a1 Flna
Agpat1 Sltm Bag3 Ppp1cc Bsg Klhl41 Penk Eln Vegfa Desi2 Raly Rps11 Spink8 Nptxr Gja1 Col4a5 Txn1 Bzw1 Capn15 Tmed7 Med1 Tpt1 Alas1 Rpsa Nptn
Tspan12 Ilk Prph Fgf9 Casq2 Sec11a Tsc22d1 Tgoln2 Ppp3r1 Asic3 Btg2 Atp2b1 Hadh Atp5pb Rrad Srsf11 Psmb2 Atp5po Dusp11 Fkbp1a Anxa5 Klf4 Ldha Mxd4 Slc4a1ap
Rps17 Txnip Zfp36 Rps15 Pnp Fth1 Ehd4 Decr1 Id3 Tnni3k Cavin1 Tpm4 Rpl32 Inhbe Stard7 Igfbp5 Amhr2 Ak3 Atp5mf Srsf5 Hrg Smpd1 Scn4a Rab11a Sh3bgr
Dynll1 Camk1 Rps8 Vamp4 Uqcrh Lgals8 Itpa Dlat Sparcl1 Vim

Down-regulated or lower (265):
Vdac2, Mrps24, Oxa1l, Ndufa3, Scoc, Dnpep, Jun, Coa5, LOC100125365, Mpc1, Ndufs7, Ogfrl1, Smap2, Man1c1, Mrpl15, Zeb1, Ndufb11, Dlc1, St3gal6, Anapc11, Phldb1, Cox10, Psenen, Puf60, Ca14,
Sert1, Ciao2a, Atp1b1, Tcp1, Psmd4, Ltap1, Gadd45gip1, Hddc3, Ldhb, Ywhag, Acadvl, Atp5mc2, Eef1b2, LOC690109, Ntmt1, Mrps16, Eif3g, Ibsp, Sumo3, Uqcc2, Timm10, Fhl2, Rdm1, Clic2, Rnf114,
Acaa2, Rpl6, Gpcpd1, Churc1, Dnajc15, Gpc1, Mcee, Slc6a8, Rangrf, Dlg1, Ets2, Cavin3, Aldh6a1, Sptbn1, Atp5mc3, Ptpn11, Mylk3, Plec, Tmem50b, Mrpl30, Emc2, Tent4b, Pitpnb, Dhrs11, Atp5f1a,
Nudt18, Timm17a, Rhot1, Txndc15, Pcsk7, Dram2, Ptp4a3, Nap1l4, Map2k5, Cops9, Egln1, Mrpl16, Tmem126a, Acads, Echs1, Pxmp2, Csde1, Psmd13, Sorbs2, Pln, Itga7, Ppp1r18, Acadl, Inpp5a, Fundc1,
Mcrip2, Myl3, Mrps14, Ndufb5, Hprt1, Tubb4b, Atp6v1c1, Larp4b, Cavin2, Clpx, Sorbs1, Prps1, Wsb2, Cdv3l1, Plcg1, LOC685548, Tmem256, Cul3, Cpt1b, Card19, Ldb3, Kmt5a, Zfand6, Mrpl10, Adprhl1,
Mrps7, Atp6v0b, Ube2b, Ivd, Hspb7, Atp5mc1, Optn, Serf2, Septin9, Tns1, Coq10a, Akr1b1, Pklr, Maf1, Ikzf5, Samm50, C18h18orf32, Mrps35, Rgs5, Usp28, Guk1, Tmem38a, Tcea3, Ankrd9, Lsm14a,
Tmem147, Rbpms2, Xpo1, Mybpc3, Trim63, Gars1, Rpl12, Sf3b2, Sypl1, Gdi2, Rnf10, Gbe1, Hk1, Tle5, Cops6, Tcf4, Rbpms, Atp5f1c, Hbs1l, Tmem80, Smc1a, Vdac3, Pdk1, Mat2b, Pkig,
Ndufs2, Afg3l2, Habp4, Mrpl41, Immt, Napa, Ankmy2, Ndufaf8, Acat1, Etfb, Hspb6, Pmvk, Ubxn6, Mllt6, Atp5f1d, Sdhb, Dus1l, Btf3, Cox6a2, Tspan3, Fbxw5, Mfn2, Use1, Arhgap21, Hhatl,
Cd74, Ccnd2, Mrps33, Polr2c, Fbxo9, Mrps25, Lamp1, Gnb1, Arl6ip5, Mrps23, Cisd1, Alpk3, Cox7b, Fcf1, Macrod1, Phb2, Pacc1, Hspa8, Timm21, Kansl3, Psme1, Crat, Dst, Smarce1, Anp32e,
Trim72, Tomm22, Hikeshi, Eif2s1, Sdhd, Trnt1, Slc4a3, Mrpl45, Lias, Pfdn1, Ddi2, Pole4, Nudt3, Ugp2, Mpdz, Abcb6, Clic5, Tbca, Msrb1, Mrfap1, Psmb7, Amfr, Mlip, Kgd4, Ptgr2,
Pts, Ubl3, Dars1, Ngdn, Tmem14c, Tnfsf12, Iqsec2, Cox17, Lamtor4, Ppp1r3c, Mrpl53, Mims1, Trak2, Nnt, C20h6orf136
